# Sh2D2A Time-Course Anti-Cd3 Stimulation GSE134515 1

Organism: Mus musculus
Source: Enrichr library RNAseq Automatic GEO Signatures Mouse
Set type: genes differentially expressed between conditions of a GEO RNA-seq study

Up-regulated or higher (250):
Birc6, Tram1, Usp3, Ets1, Hps3, Kifbp, Gm37102, Pyroxd2, Gm43941, Gprasp1, Trib2, Ptbp2, Rapgef6, Rps3a3, Tmem201, Mars2, Crim1, Gprc5b, Inpp4b, Gm4767, Thsd4, Phip, Rev3l, Zc3h12d, Acbd5,
Rnf19a, Cox7a2l, Rps27, Fbxo11, Rpl12, Tmem123, Zfp831, Rhbdd1, Htatsf1, Rflnb, Marchf4, Jarid2, Slc28a2b, Cyria, Taf3, Il7r, Gm12696, Zfp62, Kctd12b, Mtrnr2l7, Luc7l, Scrn3, Nr2c2, Chchd3, Mex3b,
Gnl3l, Stk26, Ptgr3, Rps16, Zfp110, Zhx2, Gnb4, Fkrp, Kif1b, Skil, Rnf5, Nup153, Dop1a, Mapk8ip3, Kras, Rpusd2, Ahcyl2, Rabac1, Hnrnpl, GM10800, Tmem209, Dhdh, Cd79a, Iqgap1, Arglu1,
Prpf38b, Cdc27, Smg1, Klf3, Grsf1, Elp6, Tent5a, 9930111J21Rik2, Dnajc21, Hmg20a, Tmie, Selenow, Dynlt1c, Thada, Elovl5, Rps18-ps5, Gm8369, Pctp, Bpgm, Spred3, Ago3, Il6st, Usp28, Rpl31, Kmt2a,
Rpl21, Rexo2, Akap8l, Tada2b, Wdr38, Ehd3, Pcm1, Pdia4, Lef1, Eif4ebp2, Hs3st3b1, Tent4b, Ifnar1, Tpm3-rs7, Ramac, Rpl27a, Rpl35a, Lyst, Patj, mt-Co1, Gm42669, Tcp11l2, Foxp3, Vmn2r55, Gm42927,
Grpel2, Rnf20, Arrdc3, Stag2, Epc1, Trip11, Rassf3, Tmem181b-ps, mt-Nd6, Asap1, Ddx6, Itpr3, Tpbg, Mfhas1, Brd1, Ttyh1, Id2, Dapl1, Hsf2bp, Sms-ps, Izumo1r, Cfap74, Rab3gap1, Lars2, Ptges3,
Zfp553, Dusp7, Ftsj3, Dennd1a, Cpm, Syne3, Rps3a2, Morf4l1, Itsn2, Macf1, Smc6, Rabep1, Ccdc77, Ccdc22, Paqr6, Eid1, Arhgap10, Teddm1b, Wbp11, Cdkn1b, Slc60a1, Mef2a, Ugcg, Dnah7b, Sinhcaf,
Gm28438, Suco, Myrf, Pdcd4, Sft2d3, Rps24, Dnah8, Miga1, Gpbp1, Ttc3, Ankrd12, Ppm1k, mt-Nd2, Rpl10a, Ints13, Il18r1, Rps6, Rpl9, Mettl16, Lnpep, Zbtb10, Ablim1, Pura, Gask1b, Gm44578,
Ino80d, Fgfr1op2, Cited4, Upf1, Tent5c, Akap5, Morc3, Rpl17, Eml4, Arhgap29, Ube2h, Eif3s6-ps4, Zfp940, Gm15501, Lrp6, Herc3, Smarca2, Mip, Rps13-ps1, Golga5, Whamm, Sema4b, Setd7, Crebzf, Mib1,
Rock1, Ndufb4, Usp33, Rragd, BC106179, Khsrp, Klhl9, Zfp582, Kat6a, Nrn1, AC132444.6, Mdn1, Lrrc17, Leng8, Ppcdc, Btg1, Nae1, Gpd2, Irs2, Ift80, Gimap7, Fau, Gpatch8, Myh9, GM21833

Down-regulated or lower (250):
1700030K09Rik, Abi2, Abi3, AC149090.1, Actg1, Actr3b, Acyp1, Adarb2, Aen, Agap1, Agfg2, Ahr, AIM1, Alcam, Alkbh1, Ap1s1, Apol7e, Arrdc4, Atf6b, Atosb, Atox1, Atp11b, B2m, Bard1, Bcl2l11,
Bhlhe40, Birc5, Camkk2, Ccl6, Ccl9, Ccna2, Ccnb1, Ccnf, Ccng1, Cd38, Cd3d, Cd3g, Cd44, Cdc20, Cdca3, Cdk1, Cdk6, Cenpa, Cenpe, Cenpm, Ciapin1, Ckap2, Cks1b, Clic4, Cox8a,
Cramp1, Crat, Crtc3, Csf2rb, Ctla2a, Ctsa, Ctss, Cx3cr1, Cxcl16, Cxcr6, Dbnl, Dglucy, Cit, Dstn, Dtx3l, E2f1, E2f2, Elmo2, Entpd1, Epb41, Eps8l1, Fam120a, Fam20a, Fasn, Fbln1,
Fcer1g, Fmo1, Furin, Fzr1, Gbp6, Gbp8, Gch1, Gm10563, Gm16459, Gm17334, Gm3052, Gna13, Golim4, Gpr65, Gprin3, Gtf2ird1, H2ac23, H2ax, Hcls1, Hjurp, Hnrnpa0, Hnrnpa3, Hvcn1, Hycc1, Ide,
Ifi27l2a, Ifitm1, Igha, Ighm, Igtp, Iigp1, Iigp1c, Incenp, Ints5, Irf1, Irf8, Itgae, Itgb2, Ivns1abp, Jaml, Kif20a, Kif22, Kif23, Knstrn, Lamc1, Lgals1, Lgals3, Lpp, Lpxn, Lrrc8d,
Lsm7, Ly6c1, Lyz2, M6pr, Maf, Mapk9, Mapkapk3, Mapre2, Mcm10, Mcm6, Mcpt2, Mdfic, Med10, Metrn, Mgst2, Mid1, Mims1, Psap, Mtf1, Mycbp, Myo1g, Nab1, Nacc2, Nav1, Ncapg,
Ndrg4, Niban1, Nkg7, Nnt, Noct, Nrep, Nrp1, Nsd2, Nsl1, Nuf2, Nusap1, Osbpl3, Pbk, Pclaf, Pde4a, Peg12, Phf6, Pip5k1a, Pisd, Plaat3, Plekho1, Plp2, Plscr1, Pmepa1, Pnpla2,
Ppil1, Ppp3cc, Psmb2, Psmd6, Psme2, Psmg4, Ptbp1, Ptger2, Pwp1, Pycard, Raph1, Rbmx2, Rcc1l, Rccd1, Rhoq, Rmi2, Rnaset2b, Rnf123, Rps13, Rps3a1, Runx3, Rxrb, S100a6, Saa4, Scap,
Sec61b, Sel1l, Serinc3, Sgip1, Sh2d2a, Sh3bgrl2, Ska1, Slamf7, Slc15a2, Slc1a5, Slc4a7, Slc9a5, Slfn1, Smim24, Socs7, Sos2, Spc24, Src, Srgn, Stat1, Stc2, Stil, Stmn1, Stn1, Tap1,
Tapbpl, Tbc1d8, Thop1, Tipin, Tmco4, Tmed3, Tmem256, Top2a, Tpx2, Trappc1, Trappc4, Trim12c, Tuba1b, Tubb5, Tube1, Ubb, Ube2c, Ube2f, Ube2n, Uxs1, Vcp, Wdr17, Wdr54, Wee1, Zfp282

Study: GSE134515
